# KIF18A

Organism: Homo sapiens
Source: CM4AI KOLF21J CRISPRi Gene Perturbation Atlas, Harmonizome

Up-regulated genes (151):
NMNAT2 CIBAR1 TARS2 SLC16A12 TMLHE RPLP2 ZNF710 RPL36 FAM219B PLAC9 INTS7 TPD52L1 KRTCAP3 ZNF586 PKDCC TSKU IGLON5 COXFA4 TRMT1L C18orf32 ZNF267 RPL18A TMEM14A RAC1 PPRC1
PGGT1B CUL4B FABP3 STC1 FKBP1B COMTD1 YME1L1 RACK1 POLR1D NLE1 SRD5A3 SNCAIP RPL7A FOSL1 USP36 PLEKHG3 MXRA5 RPS24 SYVN1 EFHC1 CRIPT USE1 MIF CNN3 DDX49
GAS7 RPS18 EXO1 TMTC1 MATN2 CAMK2N2 RAB19 POU3F1 ZFP30 SNX5 LRRC37B MITD1 INPPL1 TTC32 PEBP1 DNAJC7 CARF LCTL PTTG1 LEMD3 ZMAT5 GIN1 FTL EEF1G STAM2
TMBIM4 PCYOX1 ABCE1 DLC1 VGLL3 COPS4 CLN5 NRDE2 HNRNPA0 NOTCH2NLC SLC52A2 CHMP5 UEVLD KLC2 METTL17 TAC1 MAPK4 GALNT18 PLSCR2 MTG2 BMPR1B SIRT3 DHPS SEC14L5 RPL5
ITGA9 PICALM LSM5 PTPRF TOP1MT COX7A2 YDJC CDKN2AIP CMTR2 DAD1 PFKL CHCHD4 ACTN3 MXRA7 STON1 PTRH2 NDUFA13 MMUT GCDH HERC5 AS3MT LLGL2 NEIL3 ABHD12 PSMA2
PCGF6 TERT DAZAP2 SLC33A2 ANKZF1 PIMREG HSPA14 SCCPDH PLPPR3 ACTN2 PPP1R1C NMRK2 ADAMTSL1 RPS21 TM2D2 SFT2D2 EMP2 AARS2 PFDN5 FIRRM RPL15 MYH14 POP7 SLC22A15 CPSF4
H3C10
